Tolcapone_CHP-212
Homo sapiens, Harmonizome dataset Tahoe Therapeutics Tahoe 100M Perturbation Atlas

Tolcapone perturbation in CHP-212 cell line (Tahoe Therapeutics)

Set type: drug perturbation
Association: gene-drug perturbation associations by differential expression of gene following drug perturbation
Measurement: gene expression by RNA-seq

Increased expression (100):
VCL, FMN1, ZSWIM6, NALF1, VMP1, THSD4, TLE4, DST, INTS6, PDLIM5, MACF1, GBE1, EXT1, PPFIBP1, LPP, UBR5, TIMP3, SEPTIN9, NPAS2, STK38L, CDH10, RAD51B, ATXN1, MYCN, MYH9,
TPM1, TIMP2, NFAT5, FAM107B, SLIT2, FERMT2, DNMBP, PRKCA, TCF12, MCL1, HIVEP2, HOMER1, MYO1E, LSAMP, ZNF148, VEGFA, MSI2, KDM4C, SETBP1, EXOC4, DGKH, DPH6, FAM13A, AGAP1, ZNF638,
PCBP2, TEAD1, FNDC3A, ANTXR1, SLITRK6, ABL2, EGFR, ADAMTS1, AHR, ZMIZ1, NR4A3, CREBBP, MMAB, CTNND1, LIMA1, PITPNC1, ACTN1, PSD3, PTPRE, SCFD1, CDH13, RNF150, LUC7L3, HNRNPC, ZCCHC7,
RABGEF1, IMMP2L, WDR1, NCOR2, AP1G1, PALLD, MAML2, IGF2BP3, BICD1, TENM4, PHLDA1, AMOTL1, DIP2C, KCNMA1, B3GALT1, GLCCI1, MYCBP2, MED13, CHD9, ITGA2, PLCB1, JMJD1C, RPTOR, BBX, PDE4D

Decreased expression (100):
- DDX1 (DEAD-box helicase 1)
- GAPDH (glyceraldehyde-3-phosphate dehydrogenase)
- IGF2 (insulin like growth factor 2)
- PTMA (prothymosin alpha)
- HSPA5 (heat shock protein family A (Hsp70) member 5)
- VIM (vimentin)
- RPS6 (ribosomal protein S6)
- RPL23 (ribosomal protein L23)
- RPL19 (ribosomal protein L19)
- RPL35A (ribosomal protein L35a)
- B2M (beta-2-microglobulin)
- COL1A1 (collagen type I alpha 1 chain)
- RPLP1 (ribosomal protein lateral stalk subunit P1)
- TMSB10 (thymosin beta 10)
- EIF1 (eukaryotic translation initiation factor 1)
- COL3A1 (collagen type III alpha 1 chain)
- RBMS3 (RNA binding motif single stranded interacting protein 3)
- RPS24 (ribosomal protein S24)
- TPT1 (tumor protein, translationally-controlled 1)
- HSP90B1 (heat shock protein 90 beta family member 1)
- MAP1B (microtubule associated protein 1B)
- NCAM2 (neural cell adhesion molecule 2)
- KPNB1 (karyopherin subunit beta 1)
- NPEPPS (aminopeptidase puromycin sensitive)
- RPL34 (ribosomal protein L34)
- NAMPT (nicotinamide phosphoribosyltransferase)
- GULP1 (GULP PTB domain containing engulfment adaptor 1)
- H3-3B (H3.3 histone B)
- GARS1 (glycyl-tRNA synthetase 1)
- IER3 (immediate early response 3)
- RPL32 (ribosomal protein L32)
- RPL12 (ribosomal protein L12)
- RSL1D1 (ribosomal L1 domain containing 1)
- RPLP0 (ribosomal protein lateral stalk subunit P0)
- NUCKS1 (nuclear casein kinase and cyclin dependent kinase substrate 1)
- RPL36 (ribosomal protein L36)
- RPS19 (ribosomal protein S19)
- AKT3 (AKT serine/threonine kinase 3)
- ACTG1 (actin gamma 1)
- RPL37 (ribosomal protein L37)
- RPL38 (ribosomal protein L38)
- S100A6 (S100 calcium binding protein A6)
- CANX (calnexin)
- HNRNPU (heterogeneous nuclear ribonucleoprotein U)
- HSP90AB1 (heat shock protein 90 alpha family class B member 1)
- FTL (ferritin light chain)
- ANXA2 (annexin A2)
- CCND1 (cyclin D1)
- RPS27A (ribosomal protein S27a)
- TAF1D (TATA-box binding protein associated factor, RNA polymerase I subunit D)
- HMGB2 (high mobility group box 2)
- RHOBTB3 (Rho related BTB domain containing 3)
- RPS21 (ribosomal protein S21)
- SCN9A (sodium voltage-gated channel alpha subunit 9)
- NME2 (NME/NM23 nucleoside diphosphate kinase 2)
- CSDE1 (cold shock domain containing E1)
- TOP2A (DNA topoisomerase II alpha)
- RPS3 (ribosomal protein S3)
- RPS5 (ribosomal protein S5)
- TNRC6B (trinucleotide repeat containing adaptor 6B)
- WDR45B (WD repeat domain 45B)
- CRH (corticotropin releasing hormone)
- RAD21 (RAD21 cohesin complex component)
- ENO1 (enolase 1)
- SMARCE1 (SWI/SNF related BAF chromatin remodeling complex subunit E1)
- RPS23 (ribosomal protein S23)
- S100A9 (S100 calcium binding protein A9)
- RPL11 (ribosomal protein L11)
- HAND2 (heart and neural crest derivatives expressed 2)
- AHNAK (AHNAK nucleoprotein)
- H1-0 (H1.0 linker histone)
- RACK1 (receptor for activated C kinase 1)
- NEK7 (NIMA related kinase 7)
- SMG7 (SMG7 nonsense mediated mRNA decay factor)
- RPL35 (ribosomal protein L35)
- RPS27 (ribosomal protein S27)
- MAP3K2 (mitogen-activated protein kinase kinase kinase 2)
- RPS29 (ribosomal protein S29)
- TOMM20 (translocase of outer mitochondrial membrane 20)
- MBD5 (methyl-CpG binding domain protein 5)
- TENT5A (terminal nucleotidyltransferase 5A)
- SMARCC1 (SWI/SNF related BAF chromatin remodeling complex subunit C1)
- NOP58 (NOP58 ribonucleoprotein)
- DLC1 (DLC1 Rho GTPase activating protein)
- KDM3A (lysine demethylase 3A)
- CD36 (CD36 molecule (CD36 blood group))
- P4HA2 (prolyl 4-hydroxylase subunit alpha 2)
- RPL31 (ribosomal protein L31)
- MAP4 (microtubule associated protein 4)
- EIF3A (eukaryotic translation initiation factor 3 subunit A)
- TBX2 (T-box transcription factor 2)
- RPL26 (ribosomal protein L26)
- RPS15 (ribosomal protein S15)
- SCG2 (secretogranin II)
- YME1L1 (YME1 like 1 ATPase)
- PTK2 (protein tyrosine kinase 2)
- OGA (O-GlcNAcase)
- GPC5 (glypican 5)
- IGFBP4 (insulin like growth factor binding protein 4)
- RPS4X (ribosomal protein S4 X-linked)
